TSPAN13
Homo sapiens, Harmonizome dataset CM4AI KOLF21J CRISPRi Gene Perturbation Atlas

tetraspanin 13. The protein encoded by this gene is a member of the transmembrane 4 superfamily, also known as the tetraspanin family. Most of these members are cell-surface proteins that are characterized by the presence of four hydrophobic domains. The proteins mediate signal transduction events that play a role in the regulation of cell development, activation, growth and motility. [provided by RefSeq, Jul 2008] (NCBI Entrez Gene Database, 27075)

Set type: gene perturbation
Association: gene-gene perturbation associations by differential expression of gene A following perturbation of gene B
Measurement: gene expression by RNA-seq

Increased expression (218):
SST, SLC6A12, BIRC3, GPR75, GNA15, SSMEM1, SPHKAP, VWA7, ANKS4B, SIAH3, MBLAC1, CPQ, LOC124900192, NHLRC1, CIMAP1D, HRG, NOX1, CFAP157, SPOCK2, ITGAL, HLX, OSR2, TRIM15, LAPTM5, TXNDC8,
ROBO4, CX3CL1, SLC6A19, CYP2E1, SLC5A2, MS4A4A, ZNF208, PLIN1, TEX13A, C1orf141, OR2AJ1, CIC, PRSS36, BFSP2, CPLX4, IKZF2, FAM161B, DSPP, GNAT1, PTGER1, PCDHGB3, KRTAP5-9, OR2AG1, ZNF560, APOA2,
OLIG3, GYPB, FHL5, HAUS8, WFDC11, HLF, SLC50A1, ACER1, PDC, LMNTD1, UGT1A10, ASB5, MYPN, HTR3C, ABCA9, ZG16, GPX5, RAG2, HSFX3, FAM240A, C17orf113, GREP1, CCDC197, H2BC3, PLPP4,
SEPTIN14, GATA5, KL, GAST, CLEC3A, PTPRH, FOXD1, IL36G, FRMD7, FAM153A, TBX20, ANXA13, CXCL16, OR11A1, CFAP52, RMND5B, TSPO2, CCR8, CFAP45, SLAMF6, OVOL3, PRKCB, SYCP2, OR13G1, HMGCS2,
ADAM18, FAM163A, LCN1, CXCR6, KLHL1, CAMKMT, DQX1, C18orf63, EDN1, KCNA6, SLC13A5, CT55, WNT2, FKBP1C, ZSCAN4, EBF2, KCNF1, ALDH3B2, QRFP, CA5A, ITGA8, PRH2, SIGLEC11, SERPINB5, SERPINB2,
SLC17A8, PRR35, SAMD7, FSHR, LAMB3, LRRK2, IL19, ISLR, IL40, NUPR1, GP1BB, HP, SMIM22, ZNF774, LY6G6C, FUT5, CETP, UPK1A, SLCO1C1, TRPM8, TRPM5, TEX35, TMPRSS12, PSMA8, GPR150,
HTR4, C5AR2, BHLHA15, KIF4B, SEC22A, ANKRD30B, ZNF831, TCF21, FZD1, CNGB1, WDFY4, PLAA, SLC25A26, TTLL13, BATF2, MTF1, ACADS, CHCHD5, MED7, NPTXR, DIS3L2, DPPA2, EIPR1, RNASE4, CNTFR,
GDAP1L1, CCDC174, ENKD1, SLC6A6, SSH1, ZNF789, ZNF385A, SHLD1, NTMT2, RBM27, FBLIM1, HAUS6, CACNA2D2, RGN, CCNB2, CP, IL20RB, MPHOSPH9, BICRA, FGD4, SGMS1, GALNT17, TP53, PNP, CBARP,
CEP250, NLGN3, LRSAM1, NUP205, PCNX2, TMEM126A, TSGA10IP, ADORA2B, TMEM259, ARFGEF1, AGAP4, TOM1L2, ING3, SUMF1, CDKL1, BAZ2B, WDR7, NSUN3

Decreased expression (104):
NPIPB11, VCPIP1, KLHDC8A, ZEB2, AKR1C2, CABP4, RSPH6A, CEBPA, NOX3, RPS15A, GJA3, LOC122526780, CHRFAM7A, TNC, FNDC7, RGPD4, DIO1, SGMS2, OR6B1, GALR3, BBS5, FAM240C, UBE2L5, TMEM256, YPEL4,
GPX6, BNC1, GPR37L1, KCNV1, LRRC17, ZFP92, TMEM139, OR8D4, RNMT, CYP26B1, KLK15, MS4A13, PKDCC, NDUFB8, RLIM, PEX12, P3H3, KLHDC10, NSUN5, RPL39, NOL10, PHKG2, JAGN1, CRTC3, PRR19,
RPL32, IGBP1, TSPAN13, CENPV, MSN, GPRIN3, ELP6, CHCHD7, BRI3, ZCCHC2, IL2RB, DAZL, KCNAB2, LAT, NKAPD1, ZFP91, CTH, XBP1, RNF14, MCAM, SHANK1, WWP2, NPM1, JMJD6, SOD1,
GFPT1, IL17RD, COL1A2, FAM110C, CSF1, H4C1, L3MBTL3, ZSWIM8, KLF9, IDUA, PCDH12, TBCA, HAS2, HNRNPF, PDCD7, EEF2, LNX2, KIT, ACOT2, ZNF594, TSC1, ZNG1C, SEM1, PAH, APOE,
GRAMD4, ATP5PO, ERP44, RANBP1
